Organism: Homo sapiens
Source: Harmonizome dataset LINCS L1000 CMAP CRISPR Knockout Consensus Signatures
Set type: gene perturbation
Association: gene-gene associations by differential expression of gene A following perturbation of gene B
Measurement: gene expression by L1000 assay

Increased expression (249):
SYNGR3, CA2, CASP10, S100A8, SLC6A8, CD40, CXCL10, GNLY, PLBD1, CSRP3, MAGEA3, DNAJC6, SLC2A5, XIC, SNX10, JCHAIN, CTNND1, DENND1B, CLU, NPY1R, NLRP2, ARNT2, CXCL11, LTF, BLNK,
AMIGO2, FEZ1, FGL2, EFHD1, SLC38A1, CD9, KRT14, TAX1BP3, EGR2, C1QB, POU2AF1, CAV1, CHI3L1, RRM2, MMD, IL18, VNN1, OSBPL10, LY75, GZMA, TPD52, ZFP36L2, HBD, IFI16, LAPTM4B,
TFAP2C, LITAF, STC2, PENK, VCAM1, GPRC5B, CD38, SST, SCGB2A2, FGFR3, MCOLN1, SCRG1, ALOX5AP, XCL1, GZMB, LIMA1, MYBL1, KRT19, ACSM3, HCRT, SOCS1, MMP7, ZNF395, IGF2BP3, MZB1,
HILPDA, RAB33A, BHLHE41, FCGR2B, PNMA8A, CDC20, BEX4, CXCR4, PLSCR1, IFITM1, PRF1, ORC1, CAMK2N1, LY6E, PLA2G4A, TNFRSF17, SOD2, FOXG1, AQP1, DNM1L, PTGER4, MXRA7, CKS1B, BIRC3, ZBED2,
IL1B, FCER1A, RBM38, CD8A, TNFSF10, ANXA1, NCF2, SSX1, PLCB1, APOBEC3B, KLF11, NELL2, GPR65, ANXA4, TSPAN13, TFDP2, LYPD1, NIBAN1, MICB, RGCC, ETNK1, CLIC2, SCGB1D2, PEA15, TRIB3,
ALAS2, CDC42, DHRS2, PSAP, STAT4, C1QA, BPGM, ADD2, SGPP1, TRAM1, DNAJC12, BLVRB, KMO, MMP10, EXT1, PXDN, RASGRP1, JMJD6, RAB40B, HSPA13, PLIN2, PLTP, ASNS, SOCS2, TFAP2A,
G0S2, PDE2A, TFEC, MT1X, TMEM135, NTRK2, GZMH, MAGEA12, TMEM158, S100A9, MS4A4A, MEST, SLC3A1, CX3CR1, KRT15, CCL5, SLC16A1, RNF167, PRSS21, PIK3CA, MNDA, KLK5, UGT8, CEACAM8, ISG15,
VTCN1, CLEC2D, GBP1, CTSS, ABCG2, ALDH1A1, HOXD11, GABRP, APOBEC3G, E2F5, CD59, ATG5, TRIM2, CDCP1, BSG, NR1H3, YWHAH, THBS2, GEM, TM6SF1, NES, HLA-DOB, ST6GAL1, CD86, RAPGEF5,
ENPP2, CCL4, EFNA1, RRAS2, WASF1, SELENOP, SDC1, CCL8, CYP27B1, IFI27, MYRF, SYT1, KLF10, TM4SF4, IL10RA, NKG7, RTP4, H2AC6, TM9SF3, SC5D, CDK14, TENT5C, CAV2, TFB2M, DLX2,
ACTN1, XK, H2BC5, SIRT3, WT1, RBM34, MGST3, CLGN, QPRT, GAP43, VCL, ACP5, MMP2, IL13RA2, SDC4, ENTPD1, CYP1B1, EPB42, UAP1, CYBRD1, ATP6V1C1, CRP, DIPK1A, NUCB1

Decreased expression (250):
ZDHHC6, GAPDH, LSM5, EPHB2, MTUS1, NAV2, ACSL5, MLPH, RPS27L, CEACAM5, TFF3, ATP1A2, GPX2, CXCL14, SFTPA2, DES, LGR5, ETS2, SORD, MSRB2, CCL19, IFRD2, TGFBI, RAB25, S100A2,
PDZRN3, NQO1, CNTN1, GDF15, PNN, RELN, SCD5, MTARC1, RPL36, ASPN, AVL9, ZBTB18, TMEM164, DEFB4A, CST6, SRPX, AHNAK2, NEBL, ALDH3A2, CCL20, TXN, MGP, EXPH5, NDUFB1, DMBT1,
ALDH1A3, TBC1D4, GGCT, CCL21, OPHN1, EDF1, TACC2, AKR1C2, TNC, RPL26L1, ALDH3A1, MGST2, SLIRP, CDH2, CD36, MYH11, SLC26A2, MAOA, FLRT2, ABHD2, GOLM1, LONP2, LAMP5, PLS3, LYN,
DOCK9, RALB, ACTA2, ABCA1, BPIFA1, MATN2, STK10, CREB3L1, PTPRD, CASQ2, ATP10B, KCNE4, PDLIM3, LPXN, LRP4, PLA1A, PLCB4, DYNLL1, USP7, THBS4, PLOD2, STAP2, EPHX3, RDH11, SELL,
RUBCNL, CCNG1, COL5A1, PLN, TNFRSF10B, SETD3, CHP1, CHRNA3, RPS17, TMEM260, BCS1L, BSPRY, TEX261, SH3BP4, HNRNPD, REPIN1, DHDDS, PITX1, KANK1, EYA2, MED1, CD93, NR1D2, WDR6, TENM3,
PLPP2, GNB2, PMEL, RGS5, HSPB8, SVIL, PBRM1, SFTPC, PALMD, NFAT5, MEIS1, COL16A1, TNNC1, ZBTB38, FOXF1, HOOK2, TSPAN8, ITGA7, PCOLCE, MRPL23, MXRA8, TTN, MFAP4, PCLAF, GSTA4,
GAA, MARCKSL1, COL5A2, SRSF1, LGALS13, TM7SF2, ZIC1, CYB5A, LXN, TM4SF1, CTBP2, COX5A, FKBP14, CRLF1, KMT5B, SATB2, CEACAM6, ATP2C2, DDX17, ECHS1, CYFIP2, CPS1, NAXD, CEMIP, ALDOA,
BRD3, TCTN2, ARID4A, DIO2, PLXNA2, RPL35A, SERPINA1, ITGA5, DYNC1LI2, SPTB, KRT2, KCNN2, EMP2, GNG11, TYR, TBX3, TPPP3, NR2F1, RAB1B, CAMK2B, MDM2, ACOX2, RGS1, MAF, GPRASP1,
GOLGA8H, CALML3, AGR2, MID1, COL6A3, LGMN, IGF1, FXYD1, SPRR2B, SEC61A1, F5, MSANTD2, FMO2, MKNK2, CNN1, MRPS2, ATP5PD, TFF1, ATP5MJ, ATP5F1C, TUBB4B, BIRC7, SEMA3B, DSP, REG1A,
TENT5A, PODXL, CARS2, SPRR3, SELENOW, EIF4B, S100A11, NVL, HOMER2, MCCC2, SERINC5, AVEN, SEMA6A, AP1S2, SLURP1, AKR1C1, RPL29, HEY1, DICER1, SLC7A11, NBL1, PCCA, ST3GAL5, PTPRM, REG3A

Gene set: VPS13B
vacuolar protein sorting 13 homolog B (yeast). This gene encodes a potential transmembrane protein that may function in vesicle-mediated transport and sorting of proteins within the cell. This protein may play a role in the development and the function of the eye, hematological system, and central nervous system. Mutations in this gene have been associated with Cohen syndrome. Multiple splice variants encoding distinct isoforms have been identified for this gene. [provided by RefSeq, Jul 2008] (NCBI Entrez Gene Database, 157680)
Link: https://ncbi.nlm.nih.gov/gene/157680
